Organism: Homo sapiens
Source: Harmonizome dataset Tahoe Therapeutics Tahoe 100M Perturbation Atlas
Set type: drug perturbation
Association: gene-drug perturbation associations by differential expression of gene following drug perturbation
Measurement: gene expression by RNA-seq

Increased expression (100):
FTH1, ASPH, CXCL8, SOD2, KCNMA1, PABPC1, RNF213, CCL2, VCAM1, ZFP36L1, PLOD2, CA12, CSF1, ADAM9, TRIO, IGFBP3, HSPA5, MYOF, ICAM1, GLIS3, HSP90B1, EPS8, RIGI, IFI44L, TSHZ2,
ADAM10, YWHAZ, RAD23B, CANX, NFKBIA, PBX1, SLC39A14, PDIA4, ZC3HAV1, SERPINE1, MARCKS, CRIM1, TKT, YWHAG, TBL1XR1, ITGAV, APOL1, BIRC3, FMNL2, NDRG1, CTBP2, OSBPL3, COL4A1, COPA, MX1,
GDF15, SCD, UBC, FAM13A, IRF1, PCBP2, SP100, GLS2, CXXC1, CAPZA2, FBXO32, KIRREL1, FNDC3B, EIF2AK2, CXCL3, HDAC9, SPATS2L, ANKRD10, DCBLD2, MTHFD2, UBE2D3, SCARB2, CALR, LHFPL2, MARCHF6,
ECT2, UBE2H, MBNL2, PAX8, TMEM123, ADAM17, ESYT2, ATP1A4, DPYSL3, NFE2L1, MAP4K4, HBP1, ANXA2, PRKDC, PFN1, UGDH, USP3, BNC2, MLEC, PDIA6, FOSB, CHST11, ARHGAP26, INSIG1, FNIP2

Decreased expression (100):
- RPS2 (ribosomal protein S2)
- MT2A (metallothionein 2A)
- SPARC (secreted protein acidic and cysteine rich)
- CENPF (centromere protein F)
- TMSB10 (thymosin beta 10)
- NAMPT (nicotinamide phosphoribosyltransferase)
- RPS6 (ribosomal protein S6)
- RPL37A (ribosomal protein L37a)
- CD44 (CD44 molecule (IN blood group))
- RAI14 (retinoic acid induced 14)
- RPL26 (ribosomal protein L26)
- FRMD4A (FERM domain containing 4A)
- ARL6IP1 (ARL6 interacting reticulophagy regulator 1)
- GCC2 (GRIP and coiled-coil domain containing 2)
- ITGB1 (integrin subunit beta 1)
- VIM (vimentin)
- PRRC2C (proline rich coiled-coil 2C)
- CDCP1 (CUB domain containing protein 1)
- PTMA (prothymosin alpha)
- HSP90AA1 (heat shock protein 90 alpha family class A member 1)
- AKAP9 (A-kinase anchoring protein 9)
- RPS8 (ribosomal protein S8)
- RPL7 (ribosomal protein L7)
- GAPDH (glyceraldehyde-3-phosphate dehydrogenase)
- LOXL2 (lysyl oxidase like 2)
- CLTC (clathrin heavy chain)
- MTDH (metadherin)
- TFPI (tissue factor pathway inhibitor)
- FAM107B (family with sequence similarity 107 member B)
- RPS13 (ribosomal protein S13)
- TXNRD1 (thioredoxin reductase 1)
- EIF1 (eukaryotic translation initiation factor 1)
- RPL38 (ribosomal protein L38)
- TOP2A (DNA topoisomerase II alpha)
- RPL19 (ribosomal protein L19)
- NUP214 (nucleoporin 214)
- GOLT1B (golgi transport 1B)
- RPL9 (ribosomal protein L9)
- VCL (vinculin)
- RPL31 (ribosomal protein L31)
- RPS19 (ribosomal protein S19)
- NPM1 (nucleophosmin 1)
- RPS27A (ribosomal protein S27a)
- NLGN1 (neuroligin 1)
- CENPE (centromere protein E)
- RRBP1 (ribosome binding protein 1)
- NAV2 (neuron navigator 2)
- CEP350 (centrosomal protein 350)
- RPS17 (ribosomal protein S17)
- ANKRD17 (ankyrin repeat domain 17)
- MKI67 (marker of proliferation Ki-67)
- USP47 (ubiquitin specific peptidase 47)
- GOLGA4 (golgin A4)
- CALD1 (caldesmon 1)
- CALM2 (calmodulin 2)
- RPLP2 (ribosomal protein lateral stalk subunit P2)
- RPLP1 (ribosomal protein lateral stalk subunit P1)
- ASPM (assembly factor for spindle microtubules)
- ALCAM (activated leukocyte cell adhesion molecule)
- SUB1 (SUB1 regulator of transcription)
- RPL34 (ribosomal protein L34)
- RPL5 (ribosomal protein L5)
- TUBB4B (tubulin beta 4B class IVb)
- RABGEF1 (RAB guanine nucleotide exchange factor 1)
- PRDX1 (peroxiredoxin 1)
- LMNA (lamin A/C)
- TPT1 (tumor protein, translationally-controlled 1)
- LIMA1 (LIM domain and actin binding 1)
- NACA (nascent polypeptide associated complex subunit alpha)
- SAA2 (serum amyloid A2)
- WDR43 (WD repeat domain 43)
- RPS24 (ribosomal protein S24)
- PRKRIP1 (PRKR interacting protein 1)
- MON2 (MON2 regulator of endosome-to-Golgi trafficking)
- VCAN (versican)
- RPS12 (ribosomal protein S12)
- SET (SET nuclear proto-oncogene)
- NUP98 (nucleoporin 98 and 96 precursor)
- UBXN4 (UBX domain protein 4)
- VPS13B (vacuolar protein sorting 13 homolog B)
- TUSC3 (tumor suppressor candidate 3)
- HM13 (histocompatibility minor 13)
- RB1CC1 (RB1 inducible coiled-coil 1)
- ANKHD1 (ankyrin repeat and KH domain containing 1)
- SCFD2 (sec1 family domain containing 2)
- RPL17-C18orf32 (RPL17-C18orf32 readthrough)
- PRPF40A (pre-mRNA processing factor 40A)
- TMEM165 (transmembrane protein 165)
- DSTN (destrin, actin depolymerizing factor)
- SRGN (serglycin)
- MAP1B (microtubule associated protein 1B)
- SLC25A3 (solute carrier family 25 member 3)
- ACTG1 (actin gamma 1)
- DHRS3 (dehydrogenase/reductase 3)
- SIPA1L3 (signal induced proliferation associated 1 like 3)
- B2M (beta-2-microglobulin)
- ZCCHC7 (zinc finger CCHC-type containing 7)
- PAPSS2 (3'-phosphoadenosine 5'-phosphosulfate synthase 2)
- ZNF706 (zinc finger protein 706)
- TBCA (tubulin folding cofactor A)

Gene list: Lumateperone (tosylate)_A498
Lumateperone (tosylate) perturbation in A498 cell line (Tahoe Therapeutics)
